Set: Atr Potentiates Ionizing Acid-Sensing GSE150003 3
Species: Homo sapiens
Database: Enrichr library RNAseq Automatic GEO Signatures Human
Study: GSE150003
Set type: genes differentially expressed between conditions of a GEO RNA-seq study

Up-regulated or higher (250):
ABL2, ADAR, ADM, ADRB2, AL589743.1, AMOTL2, APOL1, APOL2, APOL6, ARL14, ARRDC4, ATF3, B2M, BIRC3, BLZF1, BST2, BTN3A1, BTN3A3, C1orf116, C1orf74, C1R, C1S, C3, CASP7, CCDC80,
CCL28, CD24, CD274, CD68, CDKN1A, CEACAM1, CEMIP2, CFB, CFH, CFLAR, CLCF1, CLDN1, CLDN4, CMPK2, CMTR1, CNP, COL8A1, COXFA4L3, CPA4, CRABP2, CXCL1, CXCL10, CXCL11, CXCL8, CYB5R1,
CYLD, DAPP1, DDX60, DDX60L, DHX58, DKK1, DTX3L, DUXAP9, EDN1, EHD4, EIF2AK2, EIF2AK3, ELF3, EMP1, EPGN, EPS8L1, F3, FN1, GADD45B, GBA1, GBP1, GBP2, GBP3, GBP4, GJA5,
GMPR, GPRC5A, GRAMD2B, HDAC9, HELZ2, HERC5, HERC6, HES2, HLA-A, HLA-B, HLA-C, HLA-E, HLA-F, HSH2D, ICAM1, IFI27, IFI30, IFI35, IFI44, IFI44L, IFI6, IFIH1, IFIT1, IFIT2, IFIT3,
IFITM1, IGFL1, IL1B, IRF1, IRF7, IRF9, ISG15, ISG20, KLF6, KLK10, KLK5, KLK7, KRT16, KRT17, KRT6B, KRT8, LAMP3, LAP3, LCN2, LGALS3BP, LGMN, LIF, LMO7, MACC1, MAP2,
MAP3K8, MDM2, MUC16, MX1, MX2, MYD88, MYPN, N4BP1, NECTIN2, NFKBIZ, NLRC5, NLRP3, NMI, NOCT, NT5C3A, OAS1, OAS2, OAS3, OASL, OPTN, PADI2, PARP10, PARP12, PARP14, PARP9,
PDZK1IP1, PHF11, PI3, PLAAT2, PLAU, PLAUR, PLEKHA4, PLK2, PLSCR1, PMAIP1, PML, PNPT1, PPP1R15A, PRSS8, PSCA, PSMB10, PSMB8, PSMB9, PTTG1IP, RAB11FIP1, RAB43, RASGRP3, RBMS2, RGS2, RIGI,
RIMKLB, RNF213, RRBP1, RSAD2, S100A7, S100A8, S100A9, SAA1, SAA2, SAMD9, SAMD9L, SAMHD1, SAT1, SCEL, SERPINB2, SERPINB3, SERPINB4, SERPINB7, SERPINE1, SH3TC2, SHFL, SIRPB2, SLC2A12, SLFN5, SLPI,
SP100, SP110, SP140L, SP6, SPRR2A, SRGAP2, STARD5, STAT1, STAT2, STEAP4, STING1, STS, TACSTD2, TAGLN, TAP1, TDRD7, TENT5A, THBS1, THEMIS2, TINF2, TLR2, TLR3, TMCC3, TMEM62, TNC,
TNFAIP3, TNFSF10, TNFSF13, TNFSF14, TNFSF15, TRANK1, TRIM21, TRIM22, TRIM38, TRIM5, TRIM69, TUBA1A, TUBB2A, TUFT1, TXNIP, TYMP, UBA7, UBE2L6, USP18, VGLL3, WARS1, XAF1, ZC3HAV1, ZFYVE26, ZNFX1

Down-regulated or lower (250):
AARS1, ABCE1, ACBD6, ADSL, AKR1C1, AKR1C2, ALDH1L2, ALDH3A1, ALDH3A2, ALKBH2, ANK2, ANKH, APEX1, ASNS, ASPM, ATF4, BICDL1, BIRC5, BUB1B, BZW2, C19orf48P, CAD, CAMK2B, CAMLG, CBS,
CBX5, CC2D2A, CCDC85B, CCNA2, CCNB1, CCNB1IP1, CCNB2, CDC20, CDCA7L, CDK4, CDT1, CENPF, CEP55, CEP57, CERK, CLGN, CLMP, CMSS1, CNIH1, COX7A2L, CRTAP, CYC1, DCPS, DDX54, DIS3L,
DTD1, DYNC2I2, ECSIT, EEF1B2, EEF2, EIF2A, EIF3A, EIF3E, EIF3L, EIF4B, EIF4EBP1, EPRS1, ESD, ETNK2, ETV4, EXO1, EXOSC8, FADS1, FANCE, FARSB, FAT2, FBL, FGFR3, FH, FSCN1,
GARS1, GCSH, GEMIN5, GPSM2, GSR, GTPBP6, H1-4, H1-5, H2AC11, H2AC13, H2AC17, H2AC20, H2AC21, H2AC8, H2AZ1, H2BC15, H2BC18, H3C2, H3C3, H4C11, H4C2, H4C3, H4C4, H4C5, H6PD,
HAX1, HEATR1, HMGA1, HMGB1, HMGB2, HMMR, HNRNPA1, HOMER2, HSPA9, IAH1, IARS1, IFRD2, IMPA2, IMPDH2, IPO4, IPO5, KCTD15, KIF11, KIF14, LAMB1, LAPTM5, LARS1, LBR, LMNB1, LONP1,
LRPPRC, LRRC75A, MAD2L1, MAOA, MCM2, MCM6, METAP2, MKI67, MRPL11, MRPL23, MRPL3, MRPS27, MTHFD1L, MTHFD2, MYBL2, NAP1L1, NCAPD2, NCAPG, NEK2, NIN, NLE1, NOA1, NOB1, NPM1, NPM3,
NSMAF, NT5DC2, NUCKS1, NUDT21, NUDT3, ODC1, OLA1, PABPC4, PAICS, PAQR5, PC, PCBP2, PCK2, PEMT, PFAS, PGAP4, PHGDH, PIR, PITPNM3, POLR1E, PPP1CC, PPP1R14B, PRC1, PRKAR2A, PRR11,
PSAT1, PSIP1, PTTG1, PYCR1, RACK1, RAPGEFL1, RBMX, RNF130, RPL10A, RPL12, RPL22L1, RPL3, RPL4, RPL5, RPL7, RPLP0, RPS2, RPS3, RPS3A, RPS6, RPUSD4, RRM1, RRM2, RSL24D1, RUFY1,
RUVBL2, S100A14, SARS1, SCLY, SFXN4, SHMT2, SLC16A7, SLC1A4, SLC1A5, SLC25A5, SLC25A6, SLC37A2, SLC3A2, SLC6A15, SLC7A11, SLC7A5, SMC4, SND1, SNRPA, SSRP1, ST6GALNAC4, STOML2, TATDN1, TBC1D16, TBCE,
TCEA1, TENM3, TFAP4, TFCP2L1, THG1L, TKT, TMX4, TOMM20, TOP1MT, TOP2A, TPD52L1, TRIB3, TRIM7, TSEN15, TUBE1, UBE2C, UBE4B, UHRF1, UNC5B, VIM, WDR12, XPOT, YARS1, ZFAND1, ZNF496
